# Obesity experimented phenotypes mouse related, PMC4375971 (Table1)

Organism: Mus musculus
Source: Enrichr library Table Mining of CRISPR Studies
Set type: hits from tables of published CRISPR screens

Genes (175):
Chga, Ifrd1, Nr5a1, Hrh1, Ptgds, Selenom, SH2B, Apob, Rai1, Jak2, Tnf, Npy1r, Mkks, Sar1b, Slc27a4, Hrh3, Peg3, Pyy, Hdc, Pomc, Prkcq, Neil1, Csf2, Ankrd26, Esr1,
Mpo, Gck, Cyp19a1, Dpt, Xdh, Fshr, Ppargc1a, Gpr39, Capn10, Socs3, Ptpn11, Adarb1, Thra, Gfpt1, Asrgl1, Irs2, Ucp1, Neurog3, Insr, Lsr, Foxa2, Socs1, Mmp19, Ecscr, Npb,
Npbwr1, Atxn2, Adra1b, Mc3r, Idh1, Ntsr1, SPONDIN2, Prlhr, Fto, Ffar4, Adrb1, Ghr, Lipc, Bbs7, Foxo3, Trpv4, Oma1, Cckbr, Drd3, CPT1, Angptl6, Lep, Ogg1, Aebp1, Pik3r1,
Gnas, Gpr26, Cep19, Ghrh, Stat3, Bbs4, Slc6a1, Foxo1, Apoc3, Zeb1, Corin, Kcnj5, Sdc1, Prl, Npy, Grp, Gdf3, PPARG2, Kcnj11, Adrb3, Acadvl, Sirt6, C1qtnf9, Slc2a4, Mrap2,
Bbs1, Lepr, Rpgrip1l, Plscr1, Apoe, Icam1, Cav3, Sparc, Brd2, Mmp11, Il6, Vdr, Kdm3a, Irs1, Zfp90, Slc30a8, Fkbp5, Mest, Bbs2, Nhlh2, Gsk3b, Med13, Pgp, Cpe, Wdtc1,
Npy5r, Grpr, Magel2, Brs3, a, Parp1, Cdh2, Retn, Sfrp1, Mc4r, Dgat1, Enpp2, Stat5b, Gnb3, Lpin1, Phb1, Slc30a7, Aqp7, Ddi2, Ppara, Htr2c, Adrb2, Adra2a, Nr0b2, Grm8,
Pck1, Npy2r, Gpd2, Sim1, P62, Crh, Gpx1, REN, Polr2k, Ksr2, Txnip, Nbea, Nmu, Cdkn1a, Npc1, Fabp4, Bdnf, Oxt, Alms1, Plscr3, Il18, Prox1, Ppif, Pcyt2, Agrp

Study: PMC4375971
